# Shtp53 Rb1 Lncap Ar GSE89226 1

Organism: Homo sapiens
Source: Enrichr library RNAseq Automatic GEO Signatures Human
Set type: genes differentially expressed between conditions of a GEO RNA-seq study

Up-regulated or higher (250):
MACF1, REXO1L1P, NPIPB9, KMO, RP11-231C14.4, SLC47A2, KMT2A, TAF1L, SPDYE11, TAF1, KMT2C, MGAT4D, RSKR, MC2R, SNX18P2, ARL2-SNX15, AC009120.3, STX16-NPEPL1, RP1-76C18.1, AC092881.1, TRIM66, RP11-439M15.1, DDR2, AC063976.7, RP11-797H7.1,
PKD1P5, BMS1P1, ZFHX3, LYL1, UBAP1L, CATIP, GNRHR2P1, RPL23AP64, GOLGA8A, AURKAP1, PPT2-EGFL8, NPIPB4, NSFP1, RP11-504G3.4, NONOP2, SLC3A1, USP32P3, ZFHX4, AC096949.1, NFAT5, BLOC1S5-TXNDC5, FNBP1P1, FARP1, TBC1D10C, MTCO1P1,
TAS2R5, RP11-1212A22.4, FBXW12, TSSK4, MBNL2, RP11-274B21.13, AC026348.1, FAM106A, SHANK3, PDE10A, SPDYE9, CICP27, AC243687.1, LRRC37A, SPDYE21, GOLGA6A, KMT2D, SETD5, CH17-258A22.4, RP11-823P9.3, RP11-526A4.1, ZIC4, WASH5P, SULT1C2, RP11-691N7.6,
PFN1P2, SETD2, CPHL1P, ITPRIPL1, CDON, CYCSP10, MTCO3P39, CAMK2N1, DNHD1, RP11-432B6.3, CH17-264B6.3, PMS2P6, DLC1, RP11-614F17.1, MTND5P11, TOX3, COBLL1, SRRM2, NPIPA7, ATXN7, MKRN2OS, RP11-1084J3.3, ANKRD20A1, PCLO, SMG1P3,
RGPD6, SPDYE2, FSIP2, LRRK1, ZBED6, CTD-2319I12.10, TAC4, GOLGA8B, AMY2B, CCDC144A, NPIPB8, RP11-536C10.3, SPDYE6, SPINK9, ITPR2, NPIPB5, TNXB, NBPF20, AHNAK, SPEN, SYNE2, ZNF462, ANKRD31, SAPCD1, NBPF19,
OR2A20P, RGPD8, SRPX2, RP11-219A15.1, RP11-745O10.4, AC136352.3, RPS6P20, FAM27D1, PRRC2C, DSP, MNMIP1, NRP1, LHX4, TNC, HIPK2, RP11-141C7.3, ASLP1, FGF9, GTF2IP20, SPDYE16, GRAMD4P3, RP11-390G14.1, CASP16P, SRP9P1, WDFY3,
ZBTB20, NKTR, MLANA, AP000769.1, NBPF12, SYCP3, SMG1P4, UBR4, AKAP13, PABPC1L, PLEKHM1P1, THBS1, CATSPER2, RP13-492C18.2, GPR141, ASAP2, LRRC37A4P, KIAA1328, SMCO2, JMJD1C, GOLGA2P5, PLGLB2, EP300, SEC31B, HSPA8P14,
HECTD4, CDH4, MGA, BOD1L1, RP4-631H13.6, NBPF26, SOX5, SLC13A4, RP11-146B14.1, CICP14, MDN1, CRYZP1, SOS1, KBTBD11-OT1, RP11-110I1.5, CH17-472G23.4, RP11-206L10.2, BPTF, ETF1P2, ZFP91-CNTF, PGM5P2, CTC-543D15.1, ADAMTSL3, TAS2R4, NBPF10,
ZSCAN23, HERC2P2, SORL1, DNAH1, STARD9, NPIPB6, CCN5, KCNE4, ZNF37BP, JMJD7-PLA2G4B, CICP16, AL135791.1, RP11-274B21.1, ARHGAP32, SLX1B, AKAP12, RP11-496H1.1, HEG1, TCEA1P2, CAPN3, OCLM, SMG1, SZT2, CCDC144BP, BLTP1,
CUBN, BP-2189O9.2, FREM1, KAT6B, NPIPB3, PROX2, RP11-274B21.2, PEAK1, OLAH, RP11-384K6.6, RAB43P1, CCL16, MTND4P20, CD37, LINC01347, SMG1P1, AC090094.1, RP11-411B6.6, CHST9, CDRT4, CTD-2331H12.8, RP11-341D18.2, CTD-2083E4.5, SULT1B1, ZNF662

Down-regulated or lower (250):
AC007325.4, ACTL8, ALKBH7, ANAPC11, ANKRD30BL, ANTKMT, APRT, ARHGDIG, ATP5F1E, ATP5ME, AURKAIP1, BAD, BBLN, BCRP7, BLVRB, BOLA2, BOLA2B, BOLA3, BSCL2, C19orf81, C1orf122, CBR1, CCDC167, CCDC60, CCDC85B,
CCNQ, CDKN1A, CEBPD, CENPM, CENPW, CERS1, CFL2, CHLSN, CHURC1-FNTB, CISD3, CKS2, CLDN3, CLEC11A, COMTD1, COPS9, COX14, COX5B, CTAG2, CTB-25J19.1, CTC-260E6.2, CTD-2550O8.5, CTXN1, CYC1, DCTPP1, DGCR6L,
DLL3, DNAJC25-GNG10, DPM3, DUSP23, DYNLT1, ECE2, EGFL7, ELOB, EMC6, ENDOG, EXOSC4, F12, FAM174C, FBXL15, FDXR, FMC1, FUOM, GADD45GIP1, GAGE12E, GAGE12F, GAGE12G, GAGE13, GALK1, GALNTL6, GDF1,
GJD3, GNG10, GP1BB, GPX1, GUK1, H2AC14, H2AC18, H2AC19, H2AC20, H2AJ, H4C11, HBQ1, HES4, HMX1, ID1, ID3, ISG15, ISOC2, JOSD2, KCNJ12, KLK6, LAGE3, LAMTOR4, LINGO3, LRFN2,
LRFN4, LRRC10B, LRRC26, LSM10, LY6E, MBD3L2, MBD3L3, MCRIP2, MESP1, METRN, METTL26, MICOS10-NBL1, MICOS13, MIF, MPG, MRPL11, MRPL12, MRPL14, MRPL17, MRPL23, MRPL36, MRPL41, MRPL53, MRPS12, MRPS34,
MSMB, MSRB1, MTFP1, MTLN, MYOD1, MZT2B, NAA38, NDUFA13, NDUFAF8, NDUFB2, NDUFB7, NDUFC2-KCTD14, NEFL, NICOL1, NKX2-8, NME3, NMU, NQO1, NTHL1, NTMT1, NUDT1, NUPR2, PCSK1N, PDF, PGP,
PHLDA2, PHLDA3, POLR2L, PRADC1, PRAMEF1, PRAMEF12, PRAMEF14, PRAMEF2, PRAMEF7, PRAMEF8, PRR7, PSMB10, PYURF, RAB43, RAC3, RAMP1, RASL12, RASSF7, RB1, RFX6, RHOD, ROMO1, RP11-134E15.2, RP11-208G20.2, RP11-20I23.1,
RP11-234B24.6, RP11-402P6.12, RP11-408P14.1, RP11-554D14.4, RP13-177J6.1, RP13-177J6.2, RPRML, RPS19BP1, RPS27L, RPUSD1, SAC3D1, SACK1A, SCAND1, SCO2, SDF2L1, SEC61G, SELENOH, SELENOW, SERF1B, SERPINB5, SF3B5, SIVA1, SLC33A2, SLC39A4, SLIRP,
SLX9, SPATA2L, SSTR5, SSU72L4, STRA13, TEDC1, THRSP, TIMM10, TIMM13, TIMM8B, TLCD1, TMEM121, TMEM141, TMEM160, TMEM171, TMEM191A, TMEM191B, TMEM238, TNFRSF12A, TP53, TP53I3, TPGS1, TRAPPC5, TRIM43, TRIM43B,
TRIM49, TRIM49B, TRIM49C, TRIM49D1, TRIM53AP, TRIM53BP, TRIM53CP, TRPM2, TSPO, TXN, TXNDC17, UGT2B10, UGT2B11, UGT2B28, UQCC3, UQCR10, UQCR11, UQCRFS1P1, UQCRQ, VCX2, VCX3A, ZNF511, ZNF593, ZNHIT2, ZNRD2

Study: GSE89226
